Ketoprofen-4 mg/kg in Corn Oil-Rat-Kidney-0.25d
Rattus norvegicus, Enrichr library DrugMatrix

Set type: genes differentially expressed in rat or human cells and tissues after a compound
Resource: https://ntp.niehs.nih.gov/drugmatrix/

Up-regulated or higher (322):
Col4a1, Wdr12, Gclm, Kmt2b, C1qc, Tmed9, Akr7a3, Prdx1, Fbp1, Atp5pb, Nlgn2, Alad, Cela1, Rpl32, Pold4, Rps17, Mtarc2, Hopx, Mrpl27, Eps8l2, Rbpms, Apoe, Idh3g, Slc22a12, Gchfr,
Psmb3, Ybx1, Mgst1, Adamtsl2, Mmp2, Rtl8a, Fmo1, Yipf1, Rps11, Eif3g, Lmcd1, Slc3a2, Acaa1b, Herpud1, Pnp, Klk1b3, Sod1, Atp5mf, Rps10, Atp6v0b, Tsc22d3, Fam20c, Dstn, Lrpprc, Eif4a1,
Dnpep, Atp6v1h, Ephx2, Nipsnap1, Vkorc1, Eps8, Ndufa3, Ggh, Acox1, Rps6, Pklr, Ltap1, Psma4, Ldha, Rpl23, Slc25a25, Psmc1, Tnfrsf12a, Aldh16a1, Rab5if, Rps20, G6pc1, Rpl10a, Atp5f1d, Dcxr,
Pck1, Slc22a1, Selenbp1, Perp, Ndrg1, Popdc2, Acta2, Hipk1, Acads, Trir, Banf1, Fbl, Fgf9, Rnasek, Hsd17b10, Ppp4r3a, Crym, Krt7, Dusp11, Pbld1, Alb, Ddit4l, Glb1, Lyz2, RGD1563521,
Hmgn1, Pecr, Luc7l2, Gda, Kdelr1, Gsta3, Psmb7, Rps19, Card19, Zfp36, S100a4, Atp6v1f, Tmem252, Atp6ap2, Slc25a20, Slc22a18, Irak1, Rai14, Capn15, Mrps35, Gpha2, Cyp4a8, Cib1, Ldhb, Grhpr,
Rapgef5, Ehhadh, Cisd3, Glod5, Tnfsf12, Txnip, Rpl10, Gnmt, Nlrp6, Spop, Cyb5a, Ibsp, Dpp7, Vmp1, Atp5mc1, Egf, Gadd45gip1, Nptxr, Upb1, Aqp7, Prodh2, Prodh1, Vim, Tmem82, Hspa5,
Nme2, Rnaset2, Ephx1, Vps29, Ndufb5, Ctss, Cubn, Timm8a1, Mrps7, Nedd8, LOC103690178, Tns1, Decr1, Cfl1, Ca2, Arf5, Tarbp2, Sult1c2a, Serpina3c, Txndc12, Trappc2l, Khk, Lamp1, Ndufa5, Rida,
Gadd45a, Son, Sccpdh, Ppp1ca, Slc27a2, Ppp2r1b, Ctsh, Csrp1, Haao, Hp, Mgat3, Slc25a33, Adtrp, Nat8f3, Rps8, Adh1c, Hadhb, Rbp1, Mgp, Prdx2, Usp2, Smad5, Psmd12, RGD1564906, Tacr1,
Nherf1, Slc48a1, Calb1, Cldn3, Rpsa, Trak1, Wdfy1, Cox5a, Scoc, Stard10, Gamt, Rab3ip, Rpl12, Cox19, Dapk1, Fh, Cp, Hrg, Tagln, Araf, Nupr1, Hmga2, Acaa2, Txn1, Gstp1,
C1qb, Pdzk1ip1, Sult1a1, Tmbim6, Hand1, Thnsl2, Psma2, Faap24, C5h1orf210, Fth1, Rack1, Rps3a, Nit2, Cox7b, Mgll, Grpel1, Jtb, Plaat3, Hspe1, Akr1b1, Fkbp5, Prkar1a, Tpt1, Ccng1, Kdelr2,
Inmt, G0s2, S100a9, C1qa, Atp5mc2, Fahd2a, Pex11a, Eef2, Pnpla2, Enpep, Xylb, RGD1565157, Eci3, Hoga1, Pgrmc1, Npm1, Gldc, Tmem51, Spp1, Lgals3, Inhbe, Chd1l, Psma6, Ndufb7, Lamp2,
Ppcs, Atp5po, Ldhal1, Tnf, Ttc13, Cyb5b, Pfdn5, Snrpel1, Ndufaf3, Rpl29, Ugp2, Gpx3, Iah1, Acadl, Mpst, Trappc6a, Slc25a3, Bsg, Abcc4, Scp2, Fbxw5, Cox7a2l, Ifngr1, Dnajc3, Tbca,
Dab2ip, Selenop, Cd63, Cltrn, Kifc1, Crat, Isoc2b, Rraga, Cyp2e1, Scn4a, Emc3, Ces1c, Adora3, Anxa1, Mrpl18, Timm13, Ethe1, Apcs, Sub1, Dohh, LOC120101643, Eif2b4

Down-regulated or lower (278):
Dync1i2, Rab11fip5, Prph, Sdcbp, Arf4, Irf2bpl, Slc38a2, Mrps5, Lypla1, Anp32e, Guk1, Abhd17c, Lyplal1, Psat1, Uso1, Cx3cl1, Manba, Sostdc1, Lrp2, Mrfap1, Ndufs2, Baat, Maf, HIAT1, Ndufs7,
Nfib, Rnpep, Ube2z, Mpc1, Cops4, Coa5, Sfr1, Nrep, Pgam1, Gucy1b2, Tmem134, Atp5mc3, Cisd1, Dcn, Nnt, Tmed7, Atp6v1a, Galnt11, Msrb1, Cltc, Clpx, Egln1, Ahcy, Glul, Slc30a9,
Hadh, LOC690109, Plau, Acat1, Fundc1, Spp2, Lamtor2, Mrpl43, Cggbp1, Mrpl32, Pccb, Trnt1, Ankmy2, Igfbp5, Katnbl1, Krcc1, Lrpap1, Plpbp, Nap1l4, Cul3, Tff3, Serp1, Ddx6, Syvn1, Rnf10,
Nid2, Odc1, Btf3, Wdr83os, Kank1, Sesn1, Stx7, Marcks, Aifm1, C18h18orf32, Cmbl, Vegfa, Tyro3, Ptcd3, Tspan3, Nudt4, Slc25a52, Aldh6a1, Sdhb, Arl6ip5, Ciao2b, Ppp2cb, Ankrd13c, Cxcl12, Septin4,
Dusp7, Slc25a4, Vamp4, Dus1l, Plcg1, Puf60, Cryz, Retsat, Plod2, Bpnt1, Skap2, Sert1, Mcrip2, Mtx2, Snx3, Pmpca, Mpp1, Trappc2, Erlin1, Atp1b1, Asic3, Spon1, Dst, Prelid1, Rab29,
Gclc, Ndufb8, Nsun2, Pacc1, Ube2l3, Hao2, Mogs, Gnb1, Slc17a5, Cdo1, Hspa4, Ermp1, Ppp1cb, Chmp5, Umod, Palm2akap2, Tubb4b, Thada, Sumo3, Vdac2, Hnrnpk, Gabarap, Dpp4, Acss2, Spcs3,
Park7, Atp5f1c, Ghdc, Tmem50a, Eif5, Cdk11bl1, Tjp1, C17h6orf62-ps1, Copz1, Anpep, Kgd4, Amfr, Gbe1, Btbd1, Emcn, Cdc42, Ybx3, Use1, Dync1li2, Slco1a8, Alas2, Atp6v1c1, Ppp1cc, Gstt3, Plpp3,
Abi1, Dram2, Tmem147, Slc7a12, Ywhah, Osgin1, Comt, Gsta2, Ppfibp1, Ctsf, Tm9sf2, Gal, Acsm2, Phb2, Auh, Rab6a, Ctbp1, Bkgd, Pgap6, Psmd2, Itm2c, Klc1, Vdac3, Epcam, Hpn,
Acy1, Rbbp6, Mcee, Secisbp2l, Abhd14b, Abhd8, Acyp1, Cycs, Rbbp7, Srrm2, Manbal, RT1-Da, Arl2bp, Memo1, Slc35b3, Ddc, Sf3b2, Slc4a4, Abhd14a, Sod2, Nt5e, Acsl4, Selenof, Acadm, Adss2,
RGD1561181, Hypk, Cpq, Akr1a1, Ugdh, Ceacam9, Cnn3, Ythdf3, Tln2, Echdc2, Cops2, Ankrd10, Gfm1, Sypl1, Trim35, Ccni, Ubl3, Pcbp1, Tceal9, Serpini2, Srsf5, Psph, Bnip3l, Tsen34, Pah,
Cdc5l, Minpp1, Pole4, Snw1, Swi5, Pdia3, Pttg1ip, Aadat, LOC302085, Sertad1, Pyroxd2, Lypla2, Shmt2, Hbs1l, Serbp1, Gatm, H1f0, Rbpms2, Hnrnpm, Kmo, Wls, Ammecr1l, Nfe2l2, Mat2b, Lias,
Pcca, Adamts1, Tcp1
